Organism: Homo sapiens
Source: Enrichr library HDSigDB Human 2021
Set type: gene signatures collected for Huntington's disease research
Resource: https://www.hdinhd.org/

Genes (40):
A2M, AHSA2P, ANXA5, B2M, BDH2, BIRC5, CCNB2, CD226, CDK1, CDK2, CENPF, GNG5, GNG5B, H1-3, H2AC4, H2AC7, H2AC8, H2BC13, H2BC5, H3C13, H3C14, H3C15, HJURP, HMGB2, INAVA,
KCNH8, LAMB2, LRRC17, MBD6, MCM3, MKI67, PDPN, RAB13, RFTN2, RRM2, RTTN, SLC1A3, TFPI2, TOP2A, ZWINT

Gene list: Up-regulated Genes In DCLK3<WT> Vs DCLK3<K543M> Overexpressing Neurons GSE104091
Study: GSE104091
